Organism: Homo sapiens
Source: Enrichr library LINCS L1000 Chem Pert
Set type: genes differentially expressed after treatment with a drug or compound
Resource: https://clue.io/

Up-regulated or higher (95):
ABL1, ACSF2, ACTG1, ADARB1, ADH5, ADIPOR1, AK2, AKR1B1, ANXA2P1, ANXA2P2, APEH, APOE, AQP1, ARHGEF12, ARID4B, ASRGL1, ATP2B2, ATRAID, BATF, BCAT2, BTD, BUB1, CALU, CAPG, CCDC144A,
CCL17, CCL25, CCR9, CDHR1, CDKN2A, CEP68, CEP76, CHRNA9, COL1A1, CPD, CRISP1, CRY2, CTBP2, CTRB2, CXCL10, CXCL11, CYLD, DDX31, DICER1, DPT, DSG2, ENDOU, ENSA, EP400, ERLIN1,
ETV2, FAM234B, FBXO24, GNAS, GPC1, GRM1, HAUS5, HIC2, HNRNPAB, HNRNPH2, HSD17B11, HSP90B1, IFT20, IGHM, LMO4, LMX1B, LOXL1, LRRC14, MIA2, MIS18A, MVB12B, NOX4, PAX4, PKP3, PLCE1,
PMM2, PNMA2, PPARG, PTK2B, RAB14, REEP5, SH3BP5, SLC27A3, SYNGR3, TAFAZZIN, TGFBR2, TLCD3A, UBQLN2, VWA7, ZBTB35, ZNF586, ZWILCH, ZWINT, ZXDB, ZXDC

Down-regulated or lower (172):
AASDHPPT, ACTB, ACTR5, ADAM12, ADAM5, ADGRE3, AFF1, AKAP13, ALDOC, AMD1, AMH, ANKHD1, ANKLE2, ANKRD13C-DT, ANKRD2, ANKRD27, ANXA5, APAF1, APPBP2, ARF1, ARHGAP35, ARHGDIB, ARHGEF40, ARID4B, ARIH2,
ARL1, ARL6IP4, ARMC8, ARSB, ASB1, ASMT, ATP2A3, ATP5MJ, ATP6V1D, ATP8B4, BABAM2, BCL6, BID, BTN3A1, C2CD2, CA14, CAPN2, CAPNS1, CAPRIN1, CASP10, CCDC33, CCDC40, CD3G, CD4, CD47,
CD7, CD80, CD84, CD86, CDC14A, CDC16, CDC25A, CDH18, CDKL5, CENPA, CEP97, CES3, CHCHD7, CHIC2, CIAPIN1, CLCA1, CLDN18, CMA1, CMPK1, CNOT4, COA1, COL5A1, CTRL, CYP1A1, DAXX,
DBN1, DBP, DCAKD, DCP1A, DCPS, DDX19A, DEGS1, DIMT1, DIO2, DLK2, DNAH17, DNAJC4, DUSP3, EBP, EED, EFCAB14, EIF1, EIF4A1, ELMO1, ERBB2, FBLN2, FBXO11, FERMT2, FGF18, FNDC3A,
FOLH1, FRAT2, FUT2, FXYD3, GABRG2, GFI1B, GJB3, GK, GLRA2, GNG11, GORASP2, GPATCH3, GPR161, GPR25, GPX7, GRK3, GUCY1A2, H2AC8, H2BC5, HLA-DRA, HNRNPC, HPCA, HROB, IHH, JMJD6,
KCNK15, KIFBP, KYAT3, LAGE3, LINC01565, LSR, MNAT1, MYL9, NNT, ODAD2, OXCT1, PAFAH1B3, PIP4K2B, PMS2P1, PPP1R13B, PSME2, PSMG1, PTK2, PTPRC, PYGL, RPN1, RPS6KA1, SACK1E, SHB, ST3GAL5,
STAT5B, STX4, TFDP1, TGFBR2, TIMM17B, TPD52L2, TRAPPC6A, TXNL4B, UBE3C, UFM1, WDR83OS, ZC2HC1C, ZNF783, ZNF787, ZNF79, ZNHIT2, ZNHIT3, ZNHIT6, ZSCAN12, ZSCAN16, ZYX, ZZEF1

Set: CPC017 MCF7 24H-mg-132-10.0
